# CRCGN015_MCF10A.TP53.M_24H:A05

Organism: Homo sapiens
Source: Harmonizome dataset Carcinogenome Chemical Perturbation Carcinogenicity Signatures
Set type: small molecule perturbation
Association: gene-small molecule perturbation associations by differential expression of gene following small molecule perturbation
Measurement: gene expression by L1000 assay

DMSO perturbation at 24 h in MCF10A.TP53.M (Carcinogenome)

Increased expression (96):
GNAI1 HBB HBA1 TENT4A AXIN1 CEBPD CARMIL1 ST6GALNAC2 SNX11 AURKB RPL39L ABCF1 TBXA2R DCUN1D4 WASHC5 SLC27A3 DDX10 C4BPB SBDS SLC25A13 MMP2 ASL RALA MDFI ELAC2
MKNK1 GSDMD SRD5A1 EFR3A P2RX1 TK1 SLC12A9 ECHDC3 PIP5K1C HSD17B11 CSNK1G3 CPA4 STARD5 TMEM259 DNMT3A FUT1 SLC12A7 PYDC1 ZNF35 MN1 DFFA KLF13 RARG VPS8 ZC3H3
DPH2 SLC10A3 MEGF6 IKBKG CEP72 PLA2G4A RELN ISOC1 TRIB3 ALDH1B1 PPT2 C8A ANKRD6 SLC28A1 C4BPA NFATC4 PRR15L TMEM176B SRGN PRSS16 CFHR2 DNAJC17 LRRK1 PTPRK GRK5
SLC6A3 HROB CTIF APCS KCNK5 LY6E MAT1A FAT1 CACNA1B CIAO3 MEST WDR44 AGO2 KCNMB1 HYOU1 ZNF250 B3GNT3 SHB DUSP11 RPN1 KIF18B

Decreased expression (92):
UFM1 MRPS16 CD81 CCDC86 PSMB8 IARS2 COTL1 CD44 TIMP4 RNPS1 CDK4 PIH1D1 CD58 NVL UBL3 CNIH4 ORMDL2 EXOSC8 UQCR10 SORBS3 TRMT112 TMEM258 TSPAN31 TSPAN3 OARD1
NDUFAF3 BSCL2 LETMD1 MYL6B RANGRF RPS5 GNL3 DDX50 MRPL23 PPP1R14B DNAJC9 CDC20 FAU EEF1B2 KANSL1 FIBP PIGP GFPT2 POMP DDB1 FOSL1 COX8A PPP3CC POLR2G CHMP2A
FAM114A2 RPLP2 CHI3L2 HSDL2 SNRPF TCTA UBA2 RPN2 PRKAG1 MRPL57 POLR2L ABITRAM DYNLT3 TMEM14B TMX2 MLEC MPV17L-BMERB1 ENO2 BUD23 TOMM20 SSR4 DUSP14 GFUS WASHC3 GGPS1
TPT1 OXA1L RPL4 MSMO1 NAA15 RPL19 ATRAID ELOF1 TMEM134 RPL29 LBHD1 SCAF8 CNIH3 TERF2 SUPT20H PRPF19 ARF1
